LJP006 HS578T 3H-geldanamycin-0.37
Homo sapiens, Enrichr library LINCS L1000 Chem Pert

Set type: genes differentially expressed after treatment with a drug or compound
Resource: https://clue.io/

Up-regulated or higher (40):
BAG3, C6orf62, CACYBP, CEACAM6, CHORDC1, DDIT3, DDIT4, DNAJA1, DNAJB1, DNAJB2, DNAJB4, DNAJB9, FBXO11, GPM6B, HERPUD1, HMOX1, HSPA1A, HSPA6, HSPA8, HSPD1, HSPE1, HSPH1, IGHD, IGHM, IGKV3-20,
IGKV4-1, IGL, JMJD6, MAP2K5, ME1, MT1E, MT1X, MTSS1, PIK3R1, PTPRZ1, RETREG1, RGS2, RPS11, TSPAN13, TUBB2A

Down-regulated or lower (56):
AMIGO2, AREG, ASS1, BHLHE41, C1R, CD1E, CD200, CD36, CDH11, CPE, CXCL12, CXCR4, DEPTOR, DHCR24, DHRS2, DKK1, DLC1, EEF1A2, EMX2, ESR1, FABP4, FST, GREB1, HES1, HOXC6,
IER3, IGF1, KAZN, LAMA3, LGR5, MAFF, MAP7, MGP, MMP7, MSLN, NPY1R, ORC1, PEG3, PRSS2, RBP1, S100P, SCG5, SCGB2A1, SERPINA1, SFRP1, SOBP, STAR, STC1, TACSTD2, TFF1,
TIPARP, TMEM158, TNFRSF11B, TNFRSF21, VCAM1, VGLL4
